Organism: Homo sapiens
Source: Harmonizome dataset LINCS L1000 CMAP Signatures of Differentially Expressed Genes for Small Molecules
Set type: small molecule perturbation
Association: gene-small molecule associations by differential expression of gene following small molecule perturbation
Measurement: gene expression by L1000 assay

Increased expression (17):
1060P11.3, ANK3, CSRP2, ETV1, FGB, FKBP11, H2BC12, H2BC5, HERC5, HP, MLPH, MT1F, MUC5B, NLRP2, P4HTM, RBPJ, SLCO4A1

Decreased expression (21):
- SPRR1A (small proline rich protein 1A)
- SFN (stratifin)
- S100A7 (S100 calcium binding protein A7)
- FN1 (fibronectin 1)
- CXCL14 (C-X-C motif chemokine ligand 14)
- OPN3 (opsin 3)
- DPYD (dihydropyrimidine dehydrogenase)
- SPINK2 (serine peptidase inhibitor Kazal type 2)
- TM4SF1 (transmembrane 4 L six family member 1)
- SPRR1B (small proline rich protein 1B)
- GSTT1 (glutathione S-transferase theta 1)
- KRT6B (keratin 6B)
- MSMO1 (methylsterol monooxygenase 1)
- SC5D (sterol-C5-desaturase)
- GOLM1 (golgi membrane protein 1)
- MICAL2 (microtubule associated monooxygenase, calponin and LIM domain containing 2)
- CIRBP (cold inducible RNA binding protein)
- MAN1A1 (mannosidase alpha class 1A member 1)
- DAB2 (DAB adaptor protein 2)
- MGAT2 (alpha-1,6-mannosyl-glycoprotein 2-beta-N-acetylglucosaminyltransferase)
- CD200 (CD200 molecule)

Set: BRD-K93747373_HG-5-113-01_BT20_24_h_3.33_um
